AKT1
Homo sapiens, Harmonizome dataset CM4AI KOLF21J CRISPRi Gene Perturbation Atlas

v-akt murine thymoma viral oncogene homolog 1. The serine-threonine protein kinase encoded by the AKT1 gene is catalytically inactive in serum-starved primary and immortalized fibroblasts. AKT1 and the related AKT2 are activated by platelet-derived growth factor. The activation is rapid and specific, and it is abrogated by mutations in the pleckstrin homology domain of AKT1. It was shown that the activation occurs through phosphatidylinositol 3-kinase. In the developing nervous system AKT is a critical mediator of growth factor-induced neuronal survival. Survival factors can suppress apoptosis in a transcription-independent manner by activating the serine/threonine kinase AKT1, which then phosphorylates and inactivates components of the apoptotic machinery. Mutations in this gene have been associated with the Proteus syndrome. Multiple alternatively spliced transcript variants have been found for this gene. [provided by RefSeq, Jul 2011] (NCBI Entrez Gene Database, 207)

Set type: gene perturbation
Association: gene-gene perturbation associations by differential expression of gene A following perturbation of gene B
Measurement: gene expression by RNA-seq

Increased expression (238):
TMEM225, RAX, PNMA5, PKD1L1, RRAD, MUC5B, CSTL1, KCNJ5, OLIG2, SLC30A2, SHCBP1L, MGAM2, NXPH4, FGF23, VTN, FGD2, CHRND, GIP, OR52H1, SLC26A4, TMEM176A, SCGB3A1, PRELP, KCNMB1, GPR22,
ALPK2, MEIKIN, NEUROG3, ATOH8, GALR3, LOC105378220, SLC22A7, FGF7, FGF8, CCDC83, RNASE1, PRSS36, F2, HCRTR2, ARSF, REN, RFPL3, CXCL2, LRRC10B, UBA7, RGPD4, KCNIP3, OR6A2, PRSS21, CD6,
LOC114841035, SMIM41, SPATS1, YIPF7, SLC2A7, APOBEC3H, LMNTD1, MAGIX, VSIG2, HTR3A, CLEC6A, NSG2, LORICRIN, CIMIP4, CIMAP1B, SYSRN, LOC124906010, C1orf202, SMIM43, ARMH2, TEX13C, NFILZ, CCDC198, CSAG2, CNTN6,
IL1R1, IRF8, PTPRH, PTPRQ, OASL, EFHB, SPMIP9, ACTRT1, GPR4, CFHR1, GPR75, ITK, CD48, CCR4, PRRT4, SLC45A2, TLR6, ULBP1, CD79A, ANXA13, LIX1, OR51B4, IL31RA, FAM90A26, ABRA,
TTC9B, OXGR1, RFX8, AMH, OPTC, KLHL10, SLC25A52, SCNN1D, PAG1, CTSS, PCSK1, SERPIND1, FCN3, NTSR2, SLC17A6, KMO, TMIGD2, ARR3, ZNF541, GPR12, ADGRA1, GPR150, NREP, GPR62, AKNAD1,
IL19, KLK15, COL6A5, ADAM2, GPR149, GML, ANKRD66, KLK6, TSLP, SERPINB3, ITGB3, BTNL3, S100A14, C9orf57, GJC2, ART1, CDCP2, GPRC5D, ANGPTL4, SYNGR4, SDSL, HEPN1, SLX1B, TGM1, CFI,
GRXCR2, PITX3, DCST1, CLEC2B, ICAM5, NLRP11, MST1, ASCL3, OR14A2, PSMA8, LRRC24, AMER3, SPATA16, ISLR2, EPO, MT1A, SLC36A2, OR52N4, MAPK8IP2, EIF4E1B, DUOXA1, FOXP3, HLA-DQB2, AGER, SLC2A14,
DHRS2, MAP3K10, APPL1, SNRPB, PTPRE, LDOC1, MRPL55, HSDL2, TSFM, DET1, POLR1C, EI24, TEX11, TMPRSS11D, CREG2, RNF152, GALE, CAGE1, SERF1A, AMDHD1, NIPAL2, UBA1, HLA-G, STIM1, KXD1,
CCT8, YBEY, CMYA5, FBXO36, PPFIA1, WIPF3, CSTPP1, SERTAD3, SERPINB1, FECH, AASDHPPT, CITED2, USP8, SEC11C, TNKS, SORL1, CEBPZ, SULT1C4, GRIA4, CTIF, PCDHGA10, SNRPE, ANAPC11, MIF, VPS41,
MRPS22, LDHA, DLG3, TSC22D4, METTL26, SLC35B4, WTAP, NDUFA9, C1QTNF3, MFGE8, HLA-C, NDUFA10, XRCC6

Decreased expression (120):
SCN2A, TCTN2, TRIM52, MANSC1, INIP, ELAPOR1, CNTNAP1, ZNF354A, BRINP3, CD200R1L, EGLN2, ADAM7, RNF39, GCSAM, LCN2, TTLL2, WFDC10B, TBC1D4, RPS6KA3, C12orf42, NYAP1, MYH15, LMO1, PARP15, TEX12,
PFN4, IL15RA, CFAP157, ADCY4, PCDH20, CATSPERD, PRR4, CYP3A4, TAS1R1, PCDHA5, GLRA1, CNTD1, FBXL22, LRRC73, SEPTIN4, WNK4, IDI2, NRG4, FCSK, YARS1, SPATA2, P2RY12, FEZ1, PDE6G, PLAAT5,
P2RX7, TPRA1, ZDHHC17, NID1, GPRASP2, SPRED3, TTC32, ZNF780B, CYCS, CPT2, JAG2, TAFA4, CCNE1, CEP120, FAM76B, EEF2KMT, PGGHG, SYBU, DRAM1, LGALS9, PADI2, SLF2, SYNCRIP, DOCK10, VSTM4,
GSAP, PPP1R11, HYCC2, KAT2A, SHANK1, DOC2A, ENOX2, DPF1, SLC1A4, MSH4, UCHL5, NDFIP2, BUB1, KDM2A, LRP2, SEC14L2, KIF14, OTX1, IBA57, HIPK3, ANKFY1, MBIP, ZNF177, DNAJC16, DMC1,
TEX22, ZNF628, ADAMTS20, SNAI1, SMCO2, SLC5A10, NUTM2E, CPT1B, ZNF608, AIM2, ARHGAP25, RAB11FIP3, CENPF, ZBTB35, POLR2D, AGPAT5, PDGFA, GOLGA8B, G3BP2, ME1
